Gene list: BRD-K80348542_-666_HT29_6.0_h_10.0_um
Species: Homo sapiens
Database: Harmonizome dataset LINCS L1000 CMAP Signatures of Differentially Expressed Genes for Small Molecules
Set type: small molecule perturbation
Association: gene-small molecule associations by differential expression of gene following small molecule perturbation
Measurement: gene expression by L1000 assay

Increased expression (163):
1060P11.3, ADAM28, AKAP17A, AREG, ARID4B, ATF3, ATP1B1, BANK1, BAZ2B, BCL10, BCL3, BEX1, CCN1, CCN2, CCNL1, CDK17, CDKN1A, CDKN1B, CEP192, CHIC2, CLK4, CNOT4, COL14A1, COMP, CRISPLD2,
CXCL8, CYLD, DDB2, DDIT3, DHRS2, DMTF1, DNMBP, DUSP1, DUSP6, ECD, EGR1, EGR3, ELF1, EREG, F2RL1, FHL2, FNBP4, FNDC3B, FOS, FOSB, G0S2, GADD45B, GATA6, GEM, GOLGA8A,
GSE1, GSTM3, GTF2B, GTPBP8, H1-0, H1-2, H2AC6, H2BC12L, H2BC4, H2BC8, HES1, ICAM1, IER2, IER3, IER5, IFI44, IFRD1, IL6, ING3, INTS6, IRF1, IRF9, ISG20, JAM3, JMJD1C,
JMJD6, JUN, JUNB, KDM3A, KDM5A, KDM6A, KHDRBS1, KLF10, KLF2, KLF4, KLF6, KYNU, LANCL2, LIF, MAFF, MARCHF7, MBNL2, MCL1, MIR22HG, MRPS31, NAA16, NFKBIA, NFKBIE, NR4A1, NR4A2,
NR4A3, NTRK2, NUP58, NUP98, OGA, PDLIM5, PER1, PHLDA1, PLOD2, PPFIBP2, PPP1R15A, PSPC1, PTBP2, PTGS2, QKI, RBM26, RELB, RGS2, RHOB, RIOK3, RLF, RNMT, RSRC2, SCYL3, SLC25A36,
SMAD3, SMURF2, SNAPC1, SP100, SRRM2, SRSF11, SRSF7, STAT1, TERF2IP, TESC, THUMPD2, TIPARP, TM4SF4, TNFAIP3, TNFRSF12A, TNPO1, TOGARAM1, TRA2A, TRMT13, TSC22D1, TSC22D2, TUFT1, TXNIP, TXNL4B, UPF2,
USP3, VEGFC, WSB1, XIST, YTHDC1, ZBED5, ZBTB20, ZCCHC8, ZFP36, ZNF24, ZNF274, ZNF410, ZNF432

Decreased expression (106):
ADAM10, AGPAT5, AHNAK2, AIDA, AK4, AKAP1, ALDH3A2, AQP3, ARPC5, ATF5, ATP1B3, B4GALT5, BBLN, BCAP31, C6orf62, CCNA2, CCND2, CD14, CD164, CD46, CD58, CD99, CDK2AP1, CRYBG1, CXADR,
CXCL14, DEGS1, DHCR24, DPYSL2, DTX4, EFCAB14, EMP2, ENO1, FABP1, FCGBP, FGFR3, FOLR1, GCLM, GNA11, GNAQ, GNPTAB, GPM6B, GPNMB, HMGB3, HNRNPA0, HNRNPAB, HPGD, HSP90AB1, HSPA8, HSPD1,
ICMT, IDH1, INSIG1, IRAK1, KAZN, KIAA0930, KRT5, LASP1, LBR, LEF1, LHX2, MLEC, MME, MREG, MT1M, MYC, NMU, PCK1, PEBP1, PERP, PGK1, PI3, PODXL, PRUNE2, PSAT1,
RETREG1, RNASE1, RNASET2, S100A7, SCD, SCGB2A1, SDC2, SEMA5A, SEPTIN11, SERINC5, SFN, SLC16A1, SLC39A6, SLC39A8, SRSF1, STEAP3, TFDP1, TKT, TLCD3A, TMED2, TMEM109, TMEM97, TMX1, TRIM14, TUBB,
TUBB4B, TXN, UBE3C, UGT2B17, WSB2, ZIC1
